CPC014 HA1E 6H-s1095-10.0
Homo sapiens, Enrichr library LINCS L1000 Chem Pert

Set type: genes differentially expressed after treatment with a drug or compound
Resource: https://clue.io/

Up-regulated or higher (74):
AAK1, ABCC3, AMT, AMZ2, APEH, ARID1A, ATP6V0A1, ATP6V0C, ATRX, AURKA, BABAM2, BIN3, BNIP3, C6orf62, CA12, CALCRL, CCDC144A, CCR3, CD8B, CHRDL1, CIB2, CLTA, COCH, COPS8, CPOX,
CTSS, DMAC2, DNAH3, DSG2, DST, EBP, ECPAS, EDA, ELK1, ETAA1, FRMPD1, GABBR2, GINS2, GOLGA1, GYPA, IL17RC, ISOC1, ITCH, JAG2, KDM6A, KIAA0319L, KIF17, KIR3DL1, LHCGR, MCOLN1,
MELK, MLLT11, MRPL15, MTERF3, NABP2, NAXD, NPTN, NPY, PLS1, PRAMEF11, PROS1, RELB, RETREG2, SEPTIN6, TAF4, TGM1, THAP12, TRIM2, UCP3, USP1, VCAM1, WASHC3, XK, ZNF862

Down-regulated or lower (49):
- AASDHPPT (aminoadipate-semialdehyde dehydrogenase-phosphopantetheinyl transferase)
- AIMP2 (aminoacyl tRNA synthetase complex interacting multifunctional protein 2)
- AKT3 (AKT serine/threonine kinase 3)
- ARHGAP25 (Rho GTPase activating protein 25)
- ARID5B (AT-rich interaction domain 5B)
- ARL3 (ARF like GTPase 3)
- ASGR1 (asialoglycoprotein receptor 1)
- ATP6V0E1 (ATPase H+ transporting V0 subunit e1)
- B3GALT1 (beta-1,3-galactosyltransferase 1)
- BABAM2 (BRISC and BRCA1 A complex member 2)
- BCR (BCR activator of RhoGEF and GTPase)
- BIN1 (bridging integrator 1)
- CAPZB (capping actin protein of muscle Z-line subunit beta)
- CCDC25 (coiled-coil domain containing 25)
- CCHCR1 (coiled-coil alpha-helical rod protein 1)
- CD28 (CD28 molecule)
- CEP43 (centrosomal protein 43)
- CHMP1B (charged multivesicular body protein 1B)
- CISD1 (CDGSH iron sulfur domain 1)
- CNPY2 (canopy FGF signaling regulator 2)
- CYP1A1 (cytochrome P450 family 1 subfamily A member 1)
- DAXX (death domain associated protein)
- DMAC2L (distal membrane arm assembly component 2 like)
- DNAI2 (dynein axonemal intermediate chain 2)
- DTNA (dystrobrevin alpha)
- ELF5 (E74 like ETS transcription factor 5)
- EPHB1 (EPH receptor B1)
- FHL2 (four and a half LIM domains 2)
- GNPDA1 (glucosamine-6-phosphate deaminase 1)
- HAVCR1 (hepatitis A virus cellular receptor 1)
- HAX1 (HCLS1 associated protein X-1)
- HBB (hemoglobin subunit beta)
- HILPDA (hypoxia inducible lipid droplet associated)
- HLA-DMA (major histocompatibility complex, class II, DM alpha)
- IL1A (interleukin 1 alpha)
- JMJD6 (jumonji domain containing 6, arginine demethylase and lysine hydroxylase)
- KNL1 (kinetochore scaffold 1)
- LINC01565 (long independently transcribed non-coding RNA 1565)
- LYRM1 (LYR motif containing 1)
- MYL9 (myosin light chain 9)
- MYO1F (myosin IF)
- NUSAP1 (nucleolar and spindle associated protein 1)
- PCM1 (pericentriolar material 1)
- PTPN1 (protein tyrosine phosphatase non-receptor type 1)
- RBPMS (RNA binding protein, mRNA processing factor)
- RFX5 (regulatory factor X5)
- RPN1 (ribophorin I)
- SH3BP5 (SH3 domain binding protein 5)
- TUBB6 (tubulin beta 6 class V)
